# 8Hr Lps-Stimulated Ch25H-Deficient Lxrab GSE58993 2

Organism: Mus musculus
Source: Enrichr library RNAseq Automatic GEO Signatures Mouse
Set type: genes differentially expressed between conditions of a GEO RNA-seq study

Up-regulated or higher (250):
2510009E07Rik, Aacs, Abce1, Abracl, Acaca, Acly, Aco1, Acsl1, Acsl3, Adhfe1, Ado, Agfg2, Agrn, Ak4, Ampd3, Antxr1, Apbb1ip, Aph1b, Arg1, Arhgap21, Arrb1, Arrdc3, Atad3a, Atg9b, Atp10d,
Atxn3, Bgn, Bop1, C5ar1, Calcr, Cbr2, Cd302, Cd38, Cdc42ep2, Cdkn1b, Cebpd, Cebpz, Cep57, Chsy1, Clec4e, Clmp, Col12a1, Cpne8, Ctnnd2, Cxcl3, Cyb5b, Cyp1b1, Cyp51, Dbi, Ddx18,
Ddx21, Dhcr24, Dhcr7, Dnajc1, Dnajc21, Dusp7, Dynll1, Ednrb, Egln1, Egln3, Elovl1, Elovl5, Entpd4, Entpd4b, Epha4, Erdr1x, Erg28, Ero1a, Exosc1, F13a1, Fads1, Fads2, Fam162a, Fam98a, Farsb,
Fasn, Fcgr2b, Fdft1, Fdps, Fn1, Fnbp1l, Foxk2, Foxp4, Fpr1, Fxyd2, Gadd45a, Gfi1, Gm10240, Gm13370, GM14548, Gm15931, Gm16867, Gm20431, Gm21451, Gm21742, Gm21748, GM21860, Gm3571, GM43738, Gm4631,
Gm4767, Gpcpd1, Gpr85, Gtpbp4, Gys1, H1f0, Heatr6, Higd1a, Hmgcr, Hmgcs1, Hmgn2, Hp, Hsd17b12, Hsd17b7, Hvcn1, Hycc2, Iars1, Icosl, Idh1, Idi1, Ifi208, Ifitm7, Ifngr1, Il16, Il1b,
Insig1, Irak3, Itgb8, Kif21b, Klf3, Klf7, Larp4, Lcp2, Ldlr, Lonrf1, Lox, Loxl2, Lpcat1, Lrmda, Lss, Ly6i, Mad2l1, Marco, Mctp1, Mdn1, Mid1-ps1, Mif, Mims1, Mki67, Mmab,
Mphosph10, Mrc1, Mrps18b, Ms4a4a, Msmo1, mt-Nd3, Mt1, Mt2, Mvd, Mvk, Nsdhl, Orai2, Osbpl3, P2ry2, Pank3, Pcyt2, Pdgfrb, Pdp2, Pf4, Pgp, Pik3cg, Pilra, Pilrb2, Pip4k2b, Pira1,
Pira2, Pmvk, Ppp1r12b, Ppp1r14b, Pprc1, Prkar2b, Ptges, Ptgr3, Rasgrp1, Rbl2, Rbm12b1, Rcl1, Rdh11, RP24-560O24.2, Rpl39l, Rras, Rsl1d1, Sc5d, Scarb1, Scd2, Sdad1, Sephs2, Septin9, Serf1, Serpinb2,
Sgms1, Sh3bgrl2, Shisa3, Siglece, Slc16a6, Slc1a2, Slc20a1, Slc25a1, Slc35c1, Slc39a14, Slc72a1, Snapc4, Acat2, Sorbs1, Sqle, Srebf1, Srebf2, St8sia4, Stard4, Styx-ps, Tbc1d2b, Tbl2, Tfec, Tkt, Tlr1,
Tmc3, Tmem135, Tmem176a, Tmem41b, Tmem60, Tmem97, Tnfaip2, Tnfsf15, Tnfsf9, Trim36, Trps1, Tshz1, Tubb5, U90926, Usp10, Utp14b, Utp20, Vcl, Vma22, Wdr36, Wwc2, Zdhhc2, Zdhhc9, Zfp280b, Zfp598

Down-regulated or lower (250):
9930111J21Rik2, A530064D06RIK, Abcb1a, Abcg1, AC125149.3, Adam8, Adap2, Adra1a, Aldh1b1, Angpt1, Ankrd28, Ap1s3, Hap1, Apobec1, Apol9b, Arid4a, Arid5a, Arl4c, Armcx6, Art3, Asph, Ass1, Atp11b, AW011738, Baiap2,
BC023105, Bcar3, Blnk, Camk2b, Carmil1, Casz1, Ccl12, Ccl2, Ccl22, Ccl7, Ccnd1, Ccnf, Cd180, Cd300lf, Cd69, Cdt1, Cenpe, Cfap210, Ch25h, Chd7, Chd9, Ckb, Clic5, Cmpk2, Cnbd2,
Cpap, Cpeb3, Crem, Csf1, Csprs, Csrnp1, Cxcl10, Cxcl11, Cytip, Ddit3, Ddx60, Dennd1b, Dennd6b, Dhfr, Dio2, Dot1l, Dusp1, Dusp10, DUSP13, Efr3b, Etv3, Exoc6, Fam111a, Fbn1, Fbrsl1,
Filip1, Fnip2, Fos, Fzd5, Gadd45g, Gbp10, Gbp4, Gbp8, Gbp9, Gca, Glis3, Glrp1, Gm12185, Gm14569, Gm28438, Gm4841, Gm7609, Gnb4, Gpr137b, Gpr35, Gpr65, Gpsm2, Gvin-ps4, Gvin3, Havcr2,
Hbegf, Hmga2, Homer1, Hspa1a, Hspa1b, Htra4, Id1, Ifi203-ps, Ifit1bl1, Ifit1bl2, Ifit2, Ifit3, Ifit3b, Igsf9, Iigp1, Iigp1c, Il10, Il15, Il15ra, Il7r, Inpp1, Irf5, Irf8, Itpr1, Kif23,
Kif5c, Kitl, Klrk1, Lhx2, Lipn, Lmna, Lpxn, Lratd2, Lrp4, Marchf5, Me3, Med12l, Mier3, Miga1, Mknk2, Msh3, Mtus1, Mx1, Mx2, Mxd1, Mylip, Ncapg2, Nectin4, Nes, Nnt,
Noxred1, Nr1d2, Nr4a1, Nt5c3, Oasl1, Or2v1, Osgin2, Osm, P2rx7, Parp11, Pcyt1a, Pde7b, Pdgfb, Phf11c, Phlpp1, Pitpnc1, Pla1a, Plau, Plaur, Plcxd2, Plk2, Pmaip1, Pou3f1, Ppm1k, Procr,
Prpf38a, Prrg4, Psme2b, Rab7b, Rassf8, Rcan1, Resf1, Rgs1, Rgs2, Rhov, Rilpl1, Ripk2, Rnf135, Rnf34, Rpgrip1l, Rsad2, Sat1, Scimp, Serpina3f, Serpina3g, Serpinb1a, Serpinb6b, Serpinb9, Serpini1, Sesn3,
Setdb2, Sgk1, Slc30a1, Slc38a2, Slc9a1, Slco4a1, Slfn9, Smc5, Smox, Sp140, Sp140l1, Sp140l2, Spdl1, Spsb1, Stap1, Stx3, Stxbp3, Tanc2, Tent5c, Tgm2, Tgtp1, Thap6, Tiam1, Tle4, Tlr3,
Tlr9, Tmem140, Tmem67, Tmem86a, Tnfsf10, Tpx2, Trim30b, Trim30c, Tspan13, Tspoap1, Uaca, Usp18, Vegfa, Vipas39, Vmn1r65, Wdfy1, Wdr62, Wdr72, Xcr1, Xlr3b, Xylt1, Zc3hav1l, Znrf3, Zranb3, Zup1

Study: GSE58993
